Organism: Homo sapiens
Source: Enrichr library L1000 Kinase and GPCR Perturbations
Set type: genes differentially expressed after knockdown, knockout, mutation or overexpression of the named gene
Resource: https://clue.io/

Up-regulated or higher (300):
A4GALT, AANAT, ABCB11, ABCB4, ABCG5, ADAMTS12, ADAMTS13, ADGRE1, ADM2, AGAP2, AHI1, ALDOC, ALG8, ANGPTL8, ANKMY2, ANKRD26, ANKZF1, ANTXR1, AP5Z1, ARFGAP1, ARHGAP24, ARMH3, ART1, BAZ2B, BCAT2,
BCL2, BICC1, BMP8B, BPY2, BSG, C22orf31, CACNA1I, CAPN10, CARM1, CCDC22, CCNG2, CCT8, CDK5R1, CDKN2A-AS1, CEP131, CEP250, CFAP46, CGGBP1, COL4A4, COLQ, COQ8A, CORIN, COX10, CPLANE2, CS,
CSF2, CST1, CUX1, CXXC1, DIP2A, DISC1, DKFZP434A062, DNAH17, DNAJB12, DNAJC4, DOP1B, DTX2P1-UPK3BP1-PMS2P11, DUS2, DUSP8, DYM, EBP, EFNA2, EPN1, ERAP2, ERCC4, ESRRA, EVX1, EXTL1, F2, F9,
FASTK, FHIP2B, FLT3, FMO4, FOXF2, FOXP3, FRMD4B, FUT7, GALNS, GALR2, GARNL3, GAS8-AS1, GBF1, GDF2, GFM1, GGA2, GGTLC2, GLP1R, GPR173, GPR3, GRK1, GSR, GSTM1, GTF2F1, GTF2I,
GUCY2D, H2AC4, H2AX, H2BC12, HIP1, HMX1, HOXB8, HR, HSD17B3, HSPA12A, IFT20, IKZF1, IKZF4, IL5, IL9R, INSL3, IRF7, ITPK1, KAT2A, KATNB1, KCNA10, KCNB2, KCNC3, KCNJ5, KCNK15,
KLKB1, KRI1, KRT19P2, LAGE3, LCAT, LCT, LHB, LIG3, LIMD2, LINC00837, LIPA, LMAN2, LMAN2L, LMTK2, LMX1B, LOC100131532, LOC100134713, LOC100505870, LOC729164, LOC92249, LRRC32, LUZP1, MAGEA8, MAGEB4, MAL,
MAP4, MAPK14, MASP1, MEF2A, MFGE8, MFSD6, MLLT1, MLNR, MNMIP1, MNS1, MRPL28, MRPS12, MRTFA, MXD4, MYO1C, NCOR2, NDUFA5, NECAB3, NENF, NFATC1, NMT1, NOCT, NOL10, NPAS1, NYX,
OR2S2, OR51E2, OSBPL10, P3H3, PBOV1, PCDH1, PCYT2, PDCD6, PDE6H, PDHA2, PFKFB4, PGCKA1, PIERCE1, PIGP, PILRB, PIP4K2B, PLCG2, PLPP2, PMS2P1, PNPLA3, POLM, POLR2J2, POM121, POU2F1, POU2F2,
PPAT, PPME1, PPP2R1A, PRDM8, PRDX6, PRKAR2A, PROZ, PRR3, PRSS1, PRY, PSAP, PSPH, RAB28, RAB6B, RAB8B, RABGGTA, RACK1, RAD51D, RAF1, RAP1GDS1, RASAL2, RASGRP2, RAVER2, RBMS2, RBMY2FP,
RCOR3, RGS12, RHOB, RHOBTB2, RIPOR2, RPL12, RPL19, RPS24, RXFP3, S100A2, SBNO2, SCAI, SCAND2P, SCARB1, SCRT1, SCT, SEL1L, SEMA3F, SETDB1, SFSWAP, SH2B1, SHCBP1L, SHH, SIRT3, SLC12A4,
SLC22A6, SLC22A7, SLC4A8, SLC5A7, SMC6, SNAP25, SORT1, SPATA1, SPDEF, SPP2, SPRED2, SRC, SRRD, STEAP4, SYT12, TAF6, TAS2R14, TASL, TBC1D2, TBCE, TFEB, TLE6, TLX2, TMEM223, TMEM258,
TPMT, TRAF4, TSKU, TSLIG2, TTLL5, TUBG1, UBC, UBQLN4, VARS1, VEZF1, VPS26C, VPS53, WDR55, ZBTB22, ZBTB7C, ZMYND10, ZNF205-AS1, ZNF268, ZNF471, ZNF638, ZNF688, ZNF764, ZNF780B, ZNF81, ZSWIM1

Down-regulated or lower (300):
AAK1, ABCD4, ADAM18, ADAM22, ADAM7, ADAMTS20, ADAMTS8, ADCY10, ADRA1A, ADRB1, AKAP6, AKIRIN2-AS1, ANAPC10, ANXA2, ARFIP2, ATG10, ATXN1, BACE1, BAZ2A, BCAR3, BCAS2, BTN2A1, C14ORF56, C1orf21, CAMK2A,
CASP5, CASQ1, CCDC33, CCDC85B, CCR7, CD3E, CD55, CD80, CDHR1, CEBPA, CENPB, CERNA1, CH25H, CHD7, CHPF, CHRNB3, CIAPIN1, CLN8, CMKLR2, CNGB3, COIL, CRBN, CRYZL1, CSRP1, CYP2A7P1,
DAPP1, DCAF17, DDAH1, DDR1, DDX43, DDX47, DEXI, DHX57, DIAPH2-AS1, DLGAP1, DNA2, DNAJC8, DPH5, DRD3, DTNA, DTYMK, EMC2, EPHA5, ERC2, ERCC3, EYA3, F2RL3, FAM120C, FAM131A, FAM186A,
FBXO4, FBXO40, FEM1C, FLI1, FLJ13224, FN3K, FOXI1, GAP43, GAPDH, GDAP1L1, GDF15, GFI1B, GLP2R, GOLGA2P5, GOLGA8G, GP6, GPC4, GPR135, GPR31, GPR45, GPR75, GRAP2, GRIN2B, GRIP1, GRM1,
GRM7, GUCY1A2, GZMA, H2AC15, H2AC17, HMGB1, HMHB1, HNRNPH3, HNRNPL, HOXA2, HS2ST1, HUWE1, ID2B, IER3, IFNA1, IFNA16, IFNA17, IFNA2, IFNA5, IGH, IHH, IL11, IL20RA, IL3, ITGB5,
KALRN, KAT8, KCNJ9, KCNV1, KIF21B, KIFAP3, KLHL20, KLRF1, KRT31, KRTAP9-9, LAD1, LDHAL6B, LILRP2, LIMS3, LIPF, LOC100130741, LOC100507164, LOC100507424, LOC145678, LOC1720, LOC400084, LOC646934, LOC729799, LPAL2, LRCH1,
LRCH3, LRP8, LTK, LY96, MAGEA11, MAP3K5, MATCAP2, MATN1, MCCC1, MCPH1, MEG3, MRPL20, MT4, MTMR6, MYF6, MYH6, MYL6B, MYO5A, MYOZ1, NAALADL1, NABP1, NACA2, NDST3, NFU1, NIN,
NPR2, NPY2R, NRG2, NT5C2, NT5E, NUFIP1, NUP214, NUP54, OCLM, OR2F2, OR2H2, OR52A1, OTUD4, PACC1, PARP11, PART1, PAX6, PAXBP1, PCDH11X, PCDHA2, PDE11A, PHF2, PHF24, PIAS1, PIK3C2G,
PKMYT1, PLAA, PLEKHA5, POU6F1, PPM1B, PPP2CB, PRAMEF11, PRKG2, PRMT8, PRR16, PSMC1, PSMD2, PTPN14, PTPN22, PTPRH, RAB3A, RAD9A, RAPSN, RBM4B, REPIN1, RFX3, RGR, RIMS1, RNF41, RPAP3,
RPL9, RPS10, RPS23, RPS6KB1, RRH, RRP15, SBNO1, SCARA3, SCG2, SCG3, SCN2B, SERGEF, SETD4, SLC16A10, SLC17A2, SLC18A1, SLC25A4, SLC25A42, SLC4A7, SLC67A1, SLC6A5, SMAD9, SOCS3, SP3P, SPACA1,
SPART, ST8SIA3, STOML1, STX6, SUOX, SUZ12, TAF5, TBC1D10B, TBC1D15, TBC1D29P, TBX4, TCP10L3, TEDC2, TEX13B, TEX14, THAP10, THAP3, THRAP3, TIPRL, TMC7, TMEM238L, TMEM243, TNKS, TNP1, TOR1A,
TP63, TPM3, TPO, TRAPPC11, TRMT9B, TSSK1B, TWF1, UBA6, UCHL5, UGT8, UNC5C, USH1C, USP19, USP29, USP9Y, UTP18, VENTXP1, VPS45, WHRN, XIAP, ZNF174, ZNF180, ZNF518A, ZNF614, ZSCAN32

Set: MET knockdown 96h HCC515
